AC-94-SN51_1uM
Homo sapiens, Harmonizome dataset NIBR DRUG-seq U2OS MoA Box Gene Expression Profiles

Dose=1uM, US9815842, Example 21, MALT1 protease inhibitor targeting MALT1 (Novartis, 118540138)

Link: https://pubchem.ncbi.nlm.nih.gov/compound/118540138
Set type: drug perturbation
Association: gene-drug perturbation associations by differential expression of gene following drug perturbation
Measurement: gene expression by RNA-seq

Increased expression (1):
- COX7C (cytochrome c oxidase subunit 7C)

Decreased expression (1):
CTSB
